CRCGN013_HEPG2_24H:F19
Homo sapiens, Harmonizome dataset Carcinogenome Chemical Perturbation Carcinogenicity Signatures

2,4,6-trimethylaniline 20.07 um perturbation at 24 h in HEPG2 (Carcinogenome)

Set type: small molecule perturbation
Association: gene-small molecule perturbation associations by differential expression of gene following small molecule perturbation
Measurement: gene expression by L1000 assay

Increased expression (30):
UBQLN2, MAP7, NOSIP, E2F2, HERC6, SQOR, CCL2, EPHA3, STIMATE, PLCB3, ST3GAL5, SNAP25, MLLT11, GSTZ1, TBP, ABHD6, P4HTM, ABCC5, BZW2, STK10, PACSIN3, CDK19, CCNF, CEMIP2, PSMB8,
MAST2, TIMM17B, RRAGA, ENO3, PITX2

Decreased expression (22):
- VAT1 (vesicle amine transport 1)
- PCNA (proliferating cell nuclear antigen)
- CCNB2 (cyclin B2)
- NT5DC2 (5'-nucleotidase domain containing 2)
- ACOT9 (acyl-CoA thioesterase 9)
- ABL1 (ABL proto-oncogene 1, non-receptor tyrosine kinase)
- CCNB1 (cyclin B1)
- OXA1L (OXA1L mitochondrial inner membrane insertase)
- UGDH (UDP-glucose 6-dehydrogenase)
- IARS2 (isoleucyl-tRNA synthetase 2, mitochondrial)
- LDHD (lactate dehydrogenase D)
- SLC7A5 (solute carrier family 7 member 5)
- CHMP4B (charged multivesicular body protein 4B)
- TMCO1 (transmembrane and coiled-coil domains 1)
- RGS2 (regulator of G protein signaling 2)
- MAPK13 (mitogen-activated protein kinase 13)
- FIS1 (fission, mitochondrial 1)
- HMGCS1 (3-hydroxy-3-methylglutaryl-CoA synthase 1)
- CASP3 (caspase 3)
- GNAS (GNAS complex locus)
- MAP4K4 (mitogen-activated protein kinase kinase kinase kinase 4)
- ASS1 (argininosuccinate synthase 1)
